Organism: Homo sapiens
Source: Enrichr library LINCS L1000 Chem Pert
Set type: genes differentially expressed after treatment with a drug or compound
Resource: https://clue.io/

Up-regulated or higher (37):
PAIP1, EPB41L1, SH3BP5, PVR, TOMM70, C2, GNL3L, HLA-DRA, DDIT4, ITGBL1, PRPF18, DCAF7, PGRMC1, PGGT1B, HOXA10, ST6GAL1, ALDOB, FBXO38, RHOV, ALG12, IKBKB, ABCA6, KIF18B, HNRNPA3, CDH2,
ZNF10, ALDH3A2, BAHCC1, ABCA5, DHTKD1, GUF1, FOXC2, ATP4B, DNAH3, CYP2A7, UTP25, PTPRC

Down-regulated or lower (58):
ADK, OGFOD3, DSN1, CAMLG, BTD, CILP, BTBD7, ITGB5, AURKA, TRPV6, OXCT1, CCL22, IFNA2, ANKRD12, CCT8L2, HUS1, MAPK14, DUT, CD81, CD84, ITSN1, CHD7, COPS8, BCAR3, CHIC2,
CDH4, CDO1, BTN3A1, EP300, ATG13, CTTN, DAXX, PPIG, ABHD2, LARP1, ACSF2, NOS3, PRAMEF11, NENF, SYNRG, PRAMEF12, ERBB3, ITPK1, GTF2A1, DPY19L1, NR4A3, CDH18, ADRB3, PLCB3, CDC14B,
CLN3, CAPN1, HUNK, FOXO4, HNRNPH3, TIAM1, HNRNPH2, APPBP2

Gene set: CPC017 HT29 6H-roscovitine-10.0
